Gene set: MELK
Species: Homo sapiens
Database: Harmonizome dataset LINCS L1000 CMAP CRISPR Knockout Consensus Signatures
Description: maternal embryonic leucine zipper kinase.  (NCBI Entrez Gene Database, 9833)
Link: https://ncbi.nlm.nih.gov/gene/9833
Set type: gene perturbation
Association: gene-gene associations by differential expression of gene A following perturbation of gene B
Measurement: gene expression by L1000 assay

Increased expression (250):
SERPINA1, GPRC5A, BAMBI, S100P, CXCL8, RGCC, CEACAM6, CXCL1, MSLN, DHRS2, TGFA, BIK, PLK2, CAMK2N1, PCNA, CD9, FOSB, SLC6A14, LIMCH1, COPS7A, CD74, LBH, PPP1R15A, GALNT14, KCNJ15,
RHOB, S100A12, RBPMS, SAT1, SLC39A8, DKK1, BCL2A1, SIK1, FABP4, DDX42, BHLHE41, CAST, PODXL, KRT7, PLAT, MME, ZBED2, YWHAE, ZNF395, SPOCK1, SH3TC1, LGALS13, OPHN1, PTGES, CLDN8,
TMEM100, KRT23, KRT13, HBEGF, TCN1, ID3, PDZK1IP1, PMEPA1, MCOLN1, NTRK2, PDE4A, TBX3, SCNN1A, ADGRE5, DNAJB2, OLR1, TNFAIP3, MMP7, CCL20, CLIC5, OLFM4, JAG1, PLBD1, CEACAM1, TRIB2,
ABLIM1, CXCL5, LGALS3BP, TMEM87A, MGAM, SPRY2, MBOAT7, CEBPB, F3, RGS10, PELO, SLCO4A1, PRR7, NOP10, FYB1, TBC1D8, AKAP1, EREG, DNAJB1, ATF3, DNAJB6, TCIM, STC1, HACD3, RRAGD,
JCHAIN, ORC1, CHPT1, CEMIP, CYP1A1, HEY1, CKAP4, SLC2A3, MUC4, PFN1, NAV2, CXCL13, FCN1, ZMYM2, HSPH1, SPR, RND3, SMURF2, DEFB1, CD1E, DUSP1, CDKN1A, MLPH, NEBL, GABRP,
ADORA2B, NCF4, OXTR, SMAD7, NPTN, HLA-DQA1, DRAM1, RPS27L, POLR1D, CD59, P2RX5, SUPV3L1, WFDC2, DUT, FGF13, ODAM, SFRP1, SLC5A6, GRK5, TSPAN1, TRIM29, ANXA3, IER5, ELF1, TMEM127,
ARPP19, TGM2, TOR1A, KCNN4, DYRK3, SPRR3, TACC2, SERINC3, CXCL3, MMP10, RAB11FIP2, DNAJC12, XCL1, PTPRN2, HSPA6, YBX3, TARBP1, HK2, PHLDA1, TCL1A, CAVIN1, FOSL2, CRK, PSCA, RIN2,
PKM, M6PR, TXNDC9, ZBTB16, CLEC5A, C5AR1, TSC22D1, ACSL1, PPARG, CTSC, PROM1, AGTR1, CDS2, JUN, RANBP2, ACP5, SVIL, BMP2, NXT1, ADM, TNFSF10, TREM1, RAB17, KCNK3, SCGB1A1,
PDZD8, SLCO3A1, ALDH3B1, EMP1, DUSP3, IVNS1ABP, FAIM, RCAN1, KLHL24, SLC16A6, RIPOR2, EIF2AK3, NOP56, CLK4, OGFRL1, ALOX5AP, ERAP2, KAZN, DSG2, CMAHP, LXN, CEACAM8, FKBP1A, CDH3, FHOD3,
ST13, CYP4B1, TM4SF1, DHCR24, ANO1, CHRDL1, DSTN, PPP1R3C, GCK, ERBB4, TBX2, ZNF189, NCOA4, RASGRP1, DNMBP, PSAP, LCK, L1CAM, TBXA2R, P4HA2, HPCAL1, PCTP, STON1, SLC22A4, PRG2

Decreased expression (250):
MELK, CA2, TDO2, HOPX, CFH, GJA1, BCHE, GRB14, CHI3L1, GSTM3, PLA2G2A, MYBL1, FANCG, LAMP5, DCTN3, DCN, TMSB15A, XPO7, BLNK, DCAF10, MPDZ, UCHL1, TM4SF4, MFAP2, ALDH2,
VCP, STOML2, STK10, SRGN, LUM, LGALS1, PCOLCE, PDGFD, KRT1, CLTA, STEAP1, GRHPR, NID2, GLDC, SPINK2, ZBTB5, DMTF1, UGT2B15, HPGD, SYNE3, GULP1, ISYNA1, PTGDS, COLEC12, MATN2,
REEP1, COL3A1, ATP5IF1, BST2, GATM, IL11RA, PSIP1, CDKN2C, AGR2, CCDC92, GSTA1, S100A8, BEX1, F13A1, CDO1, LRCH4, SCRG1, POSTN, PTTG1, MS4A6A, IFITM1, PTPRZ1, CDKN3, SNHG32, VTCN1,
MT1F, ANXA6, RIGI, PLEK, FOCAD, RAB40B, PLS3, EPS15, PDIA4, PLXNC1, ADGRL2, NPIPB3, SELENOP, AP2S1, PLAAT3, SLC46A3, SLC27A3, BGN, DHRS1, CLU, HMGB3, DCXR, IRF8, RDH11, CXCR4,
TM7SF2, TSPYL5, HDAC1, LACTB2, DDAH2, WLS, GABBR1, IMPA2, NCAPD3, S100B, PSAT1, TPD52L1, LEPR, NAV3, LPAR1, DMAC2L, PLAGL1, KRT2, CDCA4, CEP15, ABCA8, OPN3, TAGLN2, WASHC4, GCH1,
PCK1, NUSAP1, CPM, ALDH6A1, DYNLT1, SIGMAR1, DLD, PHACTR2, ANP32E, NCOA2, USP18, DLGAP5, TTC39A, NDRG1, VSNL1, HMGN3, ZIC1, NARF, CSTA, FEZ1, IGSF3, PLP2, HAL, CDH1, FAM3C,
PERP, EZH2, PCCB, FST, CSAD, ALDH9A1, GALT, RARRES2, LRRC15, NDUFS2, MAPKAPK2, LMNB2, MEG3, PDGFRA, ZFPM2, C6, PDGFRL, IRF7, POLE2, SMU1, STK3, PLSCR4, RNH1, FGL1, P4HTM,
GAL, GPR37, CYP26B1, PDGFRB, CYBA, LGR4, PLK1, GPM6B, TMEM255A, LTBP1, LY86, AADAC, ABCA6, TMEM106C, FDPS, SPA17, MTMR9, CTSK, CALD1, ZSCAN18, DSP, ACO1, CEBPA, CEP170B, MT1E,
KATNA1, POLR1E, LARS1, OSR2, RXRA, P4HB, CDKN2A, GLO1, LAPTM5, NECTIN3, GBP1, CRIP2, VCL, AHR, RGS3, DNALI1, ME1, MAP7, CDC20, PXDN, FGB, RNF38, CCDC28B, NDUFB6, ADAMTS5,
DDR2, NOVA1, NRCAM, IFITM2, SERPINB9, AKAP7, DKK2, NIT1, GMPR, CREG1, NPLOC4, KIF15, UGDH, KMO, SNX7, TBC1D31, ZNF226, HGD, CYBC1, DIO1, KLK5, ZBED5, CENPF, AKT1, CCL21
